Organism: Homo sapiens
Source: Enrichr library RNAseq Automatic GEO Signatures Human
Set type: genes differentially expressed between conditions of a GEO RNA-seq study

Up-regulated or higher (250):
USP42 PRDM8 IL2RA ARL15 DDIT4 ST8SIA6 ITGB5 GRIN2D PGGHG COL15A1 LY75 HSPA8P3 SLC35F3 GATA2 PMAIP1 FPGT-TNNI3K ZNF287 CYP1A1 LMTK1 PHYH SNRPFP1 FASTKD2 ASNS TCF24 PPP1R15A
PRAME SAMSN1 GGTA1P SIAH3 POLR2CP1 ATP7B AGGF1P3 ATAT1 HNRNPA1P10 ARL8B LTA4H OSBPL10 QPCT ARMC5 BLOC1S5-TXNDC5 ANTXR2 P2RX1 IL3RA CEP112 RP11-574K11.31 LTBP3 CEMIP2 STC2 APOC1 KCNJ11
GOLGA2P7 NRBP2 ZNF514 TUBE1 KSR1 AP3M2 CLCN4 ATXN2L CTD-3074O7.11 CITED2 PANX2 PRRC2B MST1L HR APOL6 AR ARHGEF12 ZYG11A CD200 TCF15 CELSR2 DAPK1 ACP1 PLA2G12A VGLL3
SLC38A2 TRMT11 SEMA3E RP11-124L9.6 COLGALT2 TUB HERPUD1 CRABP1 RAPGEF2 BCAS1 TMEM273 LAPTM5 NRGN RHOXF2B CEBPB MTND1P23 ZNF280B YBX3 HMGA2 ECHDC2 NXPE3 FLACC1 COLQ LDHAP3 RIPOR2
DNAJC6 PLA2G4C PTGES3L-AARSD1 TEX22 SLC2A9 AC104534.3 ENG ARRDC4 ZNF606 RNFT2 MKRN2OS WDR41 TIMM8A MTRNR2L11 GABRE CKS1BP3 ZNF184 RNASET2 CLC PLEC TTC39A KIF17 CSTPP1 LIFR ELL2
SLC6A8 MS4A3 MIP SLC7A11 PLAG1 TMEM163 CALHM6 CTD-3138B18.4 SUN1 ZFAND4 ZSCAN18 BAMBI AC092835.2 MTURN GOLGA8B ZNF878 MTRNR2L8 RPP25 KIAA0513 ZNF28 GRINA RAB39A ATP6V1G2 GUCY1A1 FBXL5
NCKAP1 R3HDM2 MBD6 RPL14P1 PDZD8 CALM2P2 HEXA NOSTRIN FRG1GP ANKRD46 PCDHB8 MAGEH1 NCAM2 CFAP69 PPARGC1B DENND2B ABCA5 RP11-163E9.2 ANKRD11 F8A1 PPP1R42 MPP2 ALOX5 STAM CARD11
HIPK3 IL17RB USP51 ISL2 IFI27L1 SESN2 EFHC2 TBC1D9 AC009487.6 STEAP1 LAX1 H1-6 ZNF157 SPAG16 CH17-5A7.1 SRSF5 ECH1 METTL22 FSTL1 FHIP2B AL590235.1 EPHA10 GAA ITGA2B HIVEP1
POLR2J2 PCNX2 CSF3R TMEM263 BRAFP1 RD3 HOXA3 ARHGEF5 BMP2K ZNF544 NTRK1 ZDBF2 SLAMF1 ZNF628 PCSK6 CC2D2A SDHAP2 TRGV5 NBEAP3 ZNF853 RP4-583P15.15 TMEM267 GPI LY75-CD302 FGF9
C1orf21 CACNA1C EID2 CRY1 GPC6 DIPK1B MAGIX RBM44 TWSG1 KBTBD11-OT1 STOX2 AC092646.1 SLC6A9 KLHL3 FAM86B3P C6orf120 RAI14 CMBL ALG1L13P VEGFA GPR21 RP11-1012A1.7 USP32P3 RRM2P3 ABHD14A-ACY1

Down-regulated or lower (250):
AC005281.1, AC254944.1, ACP3, ACSS3, ACY1, ADAT3, ADGRG6, AMOT, ANXA2R, APEX2, APOBEC3F, APOL2, APOM, ARHGEF39, ARL11, ATP23, BARX1, BMI1, BORCS7-ASMT, BTN3A3, C10orf55, C16orf54, C9orf40, CCDC121, CCDC69,
CCNQ, CD163L1, CD58, CD70, CDK14, CERKL, CLPB, CMAHP, CNOT8, COL14A1, CORO1A, CORO1B, CPNE8, CPS1, CROT, CTB-133G6.1, CTD-2568A17.1, CTD-3088G3.8, CYB561D1, CYBA, CYP27B1, CYYR1, DAGLB, DCPH1, DDX11L2,
DDX54, DIXDC1, DNAJC12, DNAJC13, DTX3L, DYNC2I2, E2F2, EDEM2, EPS8L2, FAABTP, FAM110A, FAM111A, FAM111B, FAM180B, FGD4, FNBP1, FNTB, FOXD3, FSTL5, FUT7, GAPDHP62, GAS1, GATD3, GBA1LP, GCNT1,
GGT5, GIMAP2, GLIPR1, GNA15, GOLGA2P11, GOLGA8Q, GPR176, GPR85, GREB1, GTF2IRD2P1, GTF3A, GUCY1A2, GUSBP9, H1-12P, H2AC10P, H2BC20P, HDAC9, HEATR5A, HERC2P7, HESX1, HMGB1P5, HOXD13, HSPA1B, IDH1, IFI44,
IL1RAP, ILDR2, IMPACT, INAVA, KAT6B, KDM5B, LIMK1, LIN7A, LPAR3, LPXN, LRRC32, LRRIQ3, LSP1, MARCKS, MBNL2, MCM7, MEGF10, MGMT, MITF, MLC1, MPC1, MRPL20, MT-CO2, MT-CYB, MT-ND1,
MT-ND2, MT-ND3, MT-ND4, MT-ND5, MT-ND6, MT2A, MTND2P28, MTND4P12, MTND4P35, MYO16, MYO18A, NAALADL1, NCALD, NCKAP1L, NDST3, NDUFS3, NEUROD2, NFE2, NLRP2, NLRP3, NUDT7, NUP85, NXF3, OBSCN, OMA1,
OSER1, P2RY11, PAGR1, PAIP1P1, PDE4B, PDSS1P1, PECAM1, PHACTR1, PHACTR3, PIK3R6, PLEKHA2, PON2, PPIL3, PRSS12, PSMB10, PSMB3, PSME2, PTEN, RAB20, RAG1, RAG2, RCSD1, RMDN2, RNF170, RORB,
RP11-229P13.27, RP11-299H22.3, RP11-343C2.9, RP11-383F6.1, RP11-45M22.4, RP11-468E2.2, RP11-50E11.2, RP11-80H5.5, RP11-927P21.5, RPL36A-HNRNPH2, RPS6KA1, RTL8C, RTN4IP1, SAMTOR, SAP30, SARDH, SDSL, SELL, SEMA3D, SEZ6, SHISA3, SHOX2, SIVA1, SLC25A5P1, SLC2A1,
SLC30A1, SLF2, SLITRK5, SLX4IP, SMIM30, SNX20, SNX33, SPART, SQOR, ST8SIA4, SULF2, SYNPO2, TASL, TBC1D30, TCAIM, TFAP2E, TGM5, THAP2, TLR6, TMEM156, TMEM44, TRIM21, TSGA13, TTC28, TTC7A,
TTC9C, TTPA, TWIST1, UBR2, VAT1L, VMP1, VPS16, WNT4, ZC3H12D, ZFP91-CNTF, ZKSCAN3, ZNF230, ZNF252P, ZNF284, ZNF322, ZNF322P1, ZNF350, ZNF546, ZNF665, ZNF702P, ZNF790, ZNF845, ZNF92, ZSCAN23, ZSWIM4

Set: Truncation Loc100288798 Slc38A4-As Kbm7 GSE71284 2
Study: GSE71284
